Gene list: CPC014 NPC 24H-k3644-10.0
Species: Homo sapiens
Database: Enrichr library LINCS L1000 Chem Pert
Set type: genes differentially expressed after treatment with a drug or compound
Resource: https://clue.io/

Up-regulated or higher (77):
- PLXNB2 (plexin B2)
- PRDM2 (PR/SET domain 2)
- ASS1 (argininosuccinate synthase 1)
- HOXA5 (homeobox A5)
- ADRA1A (adrenoceptor alpha 1A)
- TMEM144 (transmembrane protein 144)
- GYG2 (glycogenin 2)
- PRKX (protein kinase cAMP-dependent X-linked catalytic subunit)
- MTMR7 (myotubularin related protein 7)
- ATG12 (autophagy related 12)
- ZNHIT1 (zinc finger HIT-type containing 1)
- ZNRF4 (zinc and ring finger 4)
- ZZZ3 (zinc finger ZZ-type containing 3)
- ZNF84 (zinc finger protein 84)
- MAP2K2 (mitogen-activated protein kinase kinase 2)
- TBC1D9 (TBC1 domain family member 9)
- DIPK2B (divergent protein kinase domain 2B)
- ZNF839 (zinc finger protein 839)
- FGFR3 (fibroblast growth factor receptor 3)
- HOXB8 (homeobox B8)
- INHBE (inhibin subunit beta E)
- ADD3 (adducin 3)
- CTSE (cathepsin E)
- COL4A3 (collagen type IV alpha 3 chain)
- CCNC (cyclin C)
- CLOCK (clock circadian regulator)
- NCR3 (natural cytotoxicity triggering receptor 3)
- CCND1 (cyclin D1)
- FOXC2 (forkhead box C2)
- CNOT7 (CCR4-NOT transcription complex subunit 7)
- INE1 (inactivation escape 1)
- PIP4K2A (phosphatidylinositol-5-phosphate 4-kinase type 2 alpha)
- CSK (C-terminal Src kinase)
- DOCK6 (dedicator of cytokinesis 6)
- FAS (Fas cell surface death receptor)
- ZP2 (zona pellucida glycoprotein 2)
- PTMA (prothymosin alpha)
- ODAD2 (outer dynein arm docking complex subunit 2)
- PRC1 (protein regulator of cytokinesis 1)
- E2F1 (E2F transcription factor 1)
- CUL4B (cullin 4B)
- NR4A2 (nuclear receptor subfamily 4 group A member 2)
- ISYNA1 (inositol-3-phosphate synthase 1)
- CDC42EP4 (CDC42 effector protein 4)
- PRDM4 (PR/SET domain 4)
- ZSCAN16 (zinc finger and SCAN domain containing 16)
- NBR1 (NBR1 autophagy cargo receptor)
- ZSCAN12 (zinc finger and SCAN domain containing 12)
- CACNB2 (calcium voltage-gated channel auxiliary subunit beta 2)
- POLR1HASP (POLR1H antisense, pseudogene)
- ZZEF1 (zinc finger ZZ-type and EF-hand domain containing 1)
- ZYX (zyxin)
- AQP7 (aquaporin 7)
- UBR7 (ubiquitin protein ligase E3 component n-recognin 7)
- XYLB (xylulokinase)
- ATG9A (autophagy related 9A)
- HESX1 (HESX homeobox 1)
- ERAL1 (Era like 12S mitochondrial rRNA chaperone 1)
- TGFB2 (transforming growth factor beta 2)
- ZNF93 (zinc finger protein 93)
- NRG1 (neuregulin 1)
- DNASE1L1 (deoxyribonuclease 1 like 1)
- ANGPT2 (angiopoietin 2)
- CEP68 (centrosomal protein 68)
- ZPBP (zona pellucida binding protein)
- MRPL15 (mitochondrial ribosomal protein L15)
- IL16 (interleukin 16)
- TBC1D1 (TBC1 domain family member 1)
- CCR1 (C-C motif chemokine receptor 1)
- FAIM (Fas apoptotic inhibitory molecule)
- COCH (cochlin)
- ASXL2 (ASXL transcriptional regulator 2)
- ZRSR2 (zinc finger CCCH-type, RNA binding motif and serine/arginine rich 2)
- CFH (complement factor H)
- MEIS3P1 (Meis homeobox 3 pseudogene 1)
- CLCNKB (chloride voltage-gated channel Kb)
- WFS1 (wolframin ER transmembrane glycoprotein)

Down-regulated or lower (58):
CREG1, CEP85, TSPAN4, ZNF862, ITGB3, APOE, NQO2, ZXDB, ALPK3, ZNF83, CRBN, CA12, IGFBP1, PIK3CA, TMEM109, RARB, ABCG1, ST3GAL6, USP7, OPLAH, DNAJC2, NPBWR2, CEACAM5, ZNF91, CYP3A43,
RXYLT1, MYO10, IGFBP3, ZWINT, FKBP14, DYNC2LI1, PMPCA, LMX1B, ZWILCH, ACSL5, PNLIPRP2, ANO10, ST6GALNAC2, BICC1, CHI3L1, PMP22, ZNF821, BCL7A, CYP1A2, BCR, ZXDC, CCNA1, CCKAR, POP4, ATP13A1,
EPS8, NR2F6, RHOV, ATP2B2, GNAS, ARHGAP28, CNOT3, CALM1
